Silenced gene: CBX8
Species: Homo sapiens
Database: CM4AI KOLF21J CRISPRi Gene Perturbation Atlas, Harmonizome

Up-regulated genes (223):
ABCA13, ABCG5, ACER1, ACSM1, ALOX12, ALOX5AP, APOD, AQP9, ARHGAP8, ARHGEF17, ARMCX6, ART1, BANF2, BHLHA9, BMPR1A, BPTF, BRIP1, C11orf87, C3orf22, C4BPA, CACNA1S, CACNG3, CAPN8, CAPN9, CATSPERZ,
CCDC17, CCNC, CD5L, CDCA2, CDKN2A, CELA2A, CEP15, CFAP141, CHRD, CIAO2A, CIMAP1B, CIROZ, CLCN3, CLEC12A, CLEC14A, CLEC18A, CLEC3A, CMTM5, CNGB3, CNTNAP4, COL19A1, COLEC11, CYP2D6, CYP4B1, DAND5,
DEFB134, DGKG, DHH, DMTN, EBF3, EFHD2, EHF, ELF4, EMP1, ERAP2, F2RL3, FABP12, FAIM2, FAM209A, FCER1A, FGL1, FNDC9, GBP4, GCKR, GDNF, GHRH, GJB6, GNG8, GNRH1, GOLGA8H,
GPRASP3, GRAP2, GTSF1, GUK1, HBG2, HES3, HES7, HGFAC, HIGD1C, HLA-DPB1, HLA-G, HLF, HNF1A, HNRNPUL1, HUS1B, IL23R, IL25, INHBC, IRX5, ITIH2, KCNE4, KCNJ15, KCNV1, KDM5B, KIAA0930,
KIF2B, KRT222, LAMP5, LDHAL6A, LHX5, LMX1B, LPA, LRG1, LRRC46, LY6G5C, LY6L, MAEL, MATCAP2, MCM3, MEIOSIN, MINDY1, MPL, MPP4, MRPS34, MRPS7, MSANTD1, MSX1, MT1E, MT1M, MYH15,
MYOCOS, NAB2, NDUFS7, NEURL3, NHLRC4, NKPD1, NNMT, NOTCH2NLB, NR1I3, NRAP, NTSR2, NUMB, NUP107, NUP58, NUTM2F, NUTM2G, OOSP3, OR10A6, OSGIN1, OSTN, PADI4, PF4V1, PGBDF, PITPNM3, PKP2,
PLK4, PLK5, PLXNB3, PNLDC1, PRKCH, PRSS33, PSAP, PSD2, PSEN1, PSMA2, RAG2, RASGRF1, RGPD4, RGS21, RSAD2, RSPH1, RTL5, S100A2, SACM1L, SAMD11, SCARA5, SERPINA11, SFTPB, SGCD, SIGLEC5,
SLC10A6, SLC16A1, SLC23A3, SLC24A5, SLC25A34, SLC25A41, SLC25A47, SLC26A4, SLC2A2, SLC2A5, SLC34A3, SLC51B, SLC5A2, SLCO4C1, SLFN11, SMG8, SNRPD1, SOWAHB, SPATA31H1, SRMS, STKLD1, SUN3, SVBP, SVOP, TAPBPL,
TARS2, TAS1R1, TBATA, TBC1D10C, TGM3, TLCD3A, TMIGD3, TP53AIP1, TRPV6, TSLIG2, UBE2U, UNC93A, VIT, WAS, WDR97, XPO1, YIPF7, YPEL4, ZNF302, ZNF471, ZNF655, ZNF784, ZNF843
